BRD-A02481876_Importazole_CORL23_6.0_h_60.0_um
Homo sapiens, Harmonizome dataset LINCS L1000 CMAP Signatures of Differentially Expressed Genes for Small Molecules

Set type: small molecule perturbation
Association: gene-small molecule associations by differential expression of gene following small molecule perturbation
Measurement: gene expression by L1000 assay

Increased expression (83):
GEM, OXCT1, KLHL21, LTF, RHOB, CFB, CLEC2B, GLA, KCTD5, PLA2G2A, AGR2, BTG2, CCL19, DPM3, CDKN1A, GATA2, ABHD3, FHL1, GARS1, DUSP14, 1060P11.3, IGKV4-1, TRBC1, UFM1, DPH2,
CXCL9, ITM2A, H2AC25, CDK5RAP3, GDF15, PTP4A1, UTP11, KLF4, DSP, ADAMTS1, SCAND1, TMEM45A, MFAP5, DMTF1, ADO, SFN, TPSAB1, PMAIP1, HSPB8, TSC22D3, GADD45B, KRT17, CHI3L1, EGR2, NKX3-1,
GPX3, TNC, IGKV1-5, CTH, CPVL, CYP1B1, LONP1, ANKRD10, MMP12, KRT16, CHAC1, TARS1, SCML1, CCR7, DUSP2, IGKC, TUFT1, ATF3, SAT1, SIK1, TPSB2, COL14A1, P4HTM, GADD45A, ITPR3,
IGHM, RNMT, NDRG1, XBP1, TSPAN8, GNL2, MYO5C, COQ8A

Decreased expression (77):
ANP32A, ARFGEF1, ARID4B, CCNI, MME, CEACAM1, IGF1R, OLFML2A, MBNL2, B3GNT1, IARS2, DKK3, MRPS16, FN1, PLK2, ACSL3, SMAD3, TMPO, NREP, RHOBTB1, RASA1, PBX1, LDB2, FXYD6, CNOT4,
HSPA8, PTEN, RAB38, MDK, CAMK2N1, TFPI2, CAV1, NTS, PLCB1, FBN2, GRIA2, NETO2, ESR1, TIAM1, AKR1C2, ADAM10, SLC16A1, PEG10, PTX3, FABP7, ROBO1, AMIGO2, APP, CD59, FOXG1,
MEGF9, GALNT7, IGF2BP3, PSRC1, SPARC, THBS1, SLC6A14, FRYL, ITGA4, DENND1B, SOX11, HILPDA, GALNT14, GNAS, NRIP1, PPP3CA, LRP2, SERPINA1, PDGFC, H4C3, DACH1, PLCB4, NTRK2, MRPS28, UCHL1,
TCF4, HMGA2
